Organism: Homo sapiens
Source: Harmonizome dataset Tahoe Therapeutics Tahoe 100M Perturbation Atlas
Set type: drug perturbation
Association: gene-drug perturbation associations by differential expression of gene following drug perturbation
Measurement: gene expression by RNA-seq

Increased expression (100):
- HSP90B1 (heat shock protein 90 beta family member 1)
- FN1 (fibronectin 1)
- EGFR (epidermal growth factor receptor)
- ERO1A (endoplasmic reticulum oxidoreductase 1 alpha)
- NAMPT (nicotinamide phosphoribosyltransferase)
- HSPA5 (heat shock protein family A (Hsp70) member 5)
- EPS8 (EGFR pathway substrate 8, signaling adaptor)
- MYO1E (myosin IE)
- SPAG9 (sperm associated antigen 9)
- NDRG1 (N-myc downstream regulated 1)
- PLOD2 (procollagen-lysine,2-oxoglutarate 5-dioxygenase 2)
- CD44 (CD44 molecule (IN blood group))
- HSP90AB1 (heat shock protein 90 alpha family class B member 1)
- GAPDH (glyceraldehyde-3-phosphate dehydrogenase)
- PDPK1 (3-phosphoinositide dependent protein kinase 1)
- RTN4 (reticulon 4)
- EFNA5 (ephrin A5)
- MRTFA (myocardin related transcription factor A)
- ANKRD12 (ankyrin repeat domain 12)
- USP34 (ubiquitin specific peptidase 34)
- PTPRM (protein tyrosine phosphatase receptor type M)
- NAV2 (neuron navigator 2)
- MYH9 (myosin heavy chain 9)
- VIM (vimentin)
- ZNF292 (zinc finger protein 292)
- AKAP12 (A-kinase anchoring protein 12)
- CD55 (CD55 molecule (Cromer blood group))
- TANC2 (tetratricopeptide repeat, ankyrin repeat and coiled-coil containing 2)
- BHLHE40 (basic helix-loop-helix family member e40)
- GBE1 (1,4-alpha-glucan branching enzyme 1)
- MGAT5 (alpha-1,6-mannosylglycoprotein 6-beta-N-acetylglucosaminyltransferase)
- ECT2 (epithelial cell transforming 2)
- ITGA6 (integrin subunit alpha 6)
- SBF2 (SET binding factor 2)
- SRP54 (signal recognition particle 54)
- MT2A (metallothionein 2A)
- TAF1D (TATA-box binding protein associated factor, RNA polymerase I subunit D)
- B2M (beta-2-microglobulin)
- BBX (BBX high mobility group box domain containing)
- SOS1 (SOS Ras/Rac guanine nucleotide exchange factor 1)
- BIRC6 (baculoviral IAP repeat containing 6)
- HDAC9 (histone deacetylase 9)
- PTPRJ (protein tyrosine phosphatase receptor type J)
- MED13 (mediator complex subunit 13)
- SCD (stearoyl-CoA desaturase)
- DSCAM (DS cell adhesion molecule)
- PCBP2 (poly(rC) binding protein 2)
- RYBP (RING1 and YY1 binding protein)
- FMNL2 (formin like 2)
- ERRFI1 (ERBB receptor feedback inhibitor 1)
- SOD2 (superoxide dismutase 2)
- GSK3B (glycogen synthase kinase 3 beta)
- ZNF638 (zinc finger protein 638)
- HNRNPA1 (heterogeneous nuclear ribonucleoprotein A1)
- EGLN1 (egl-9 family hypoxia inducible factor 1)
- LRRFIP1 (LRR binding FLII interacting protein 1)
- HDLBP (high density lipoprotein binding protein)
- NKD1 (NKD inhibitor of Wnt signaling pathway 1)
- SLTM (SAFB like transcription modulator)
- LMO7 (LIM domain 7)
- DNAJC5 (DnaJ heat shock protein family (Hsp40) member C5)
- MLLT3 (MLLT3 super elongation complex subunit)
- PRRC2C (proline rich coiled-coil 2C)
- TXNRD1 (thioredoxin reductase 1)
- ZFAND3 (zinc finger AN1-type containing 3)
- SCFD1 (sec1 family domain containing 1)
- PUM2 (pumilio RNA binding family member 2)
- NR3C1 (nuclear receptor subfamily 3 group C member 1)
- ZNF207 (zinc finger protein 207)
- AKAP9 (A-kinase anchoring protein 9)
- ESYT2 (extended synaptotagmin 2)
- RERE (arginine-glutamic acid dipeptide repeats)
- LOC112694756 (uncharaterized LOC112694756)
- HOOK2 (hook microtubule tethering protein 2)
- PNISR (PNN interacting serine and arginine rich protein)
- TNRC6B (trinucleotide repeat containing adaptor 6B)
- CTNND1 (catenin delta 1)
- PAN3 (poly(A) specific ribonuclease subunit PAN3)
- UBC (ubiquitin C)
- TPM3 (tropomyosin 3)
- RBPJ (recombination signal binding protein for immunoglobulin kappa J region)
- CDK19 (cyclin dependent kinase 19)
- SMG7 (SMG7 nonsense mediated mRNA decay factor)
- DOCK5 (dedicator of cytokinesis 5)
- XPO1 (exportin 1)
- HIVEP3 (HIVEP zinc finger 3)
- SMG1 (SMG1 nonsense mediated mRNA decay associated PI3K related kinase)
- ARHGAP26 (Rho GTPase activating protein 26)
- NEDD4L (NEDD4 like E3 ubiquitin protein ligase)
- MKLN1 (muskelin 1)
- FAM13A (family with sequence similarity 13 member A)
- KDM6A (lysine demethylase 6A)
- SMC4 (structural maintenance of chromosomes 4)
- GARS1 (glycyl-tRNA synthetase 1)
- FTL (ferritin light chain)
- PDIA3 (protein disulfide isomerase family A member 3)
- VPS13B (vacuolar protein sorting 13 homolog B)
- YWHAG (tyrosine 3-monooxygenase/tryptophan 5-monooxygenase activation protein gamma)
- FNIP1 (folliculin interacting protein 1)
- KMT2E (lysine methyltransferase 2E (inactive))

Decreased expression (100):
IGFBP3, SMYD3, VMP1, LIMCH1, TENM3, RPL19, WSB1, RPS6, EXT1, PTPRG, RPS8, PEG10, RPL34, TRIO, RPS12, SIPA1L3, PRKCA, LRBA, RPL13A, NFIA, SQSTM1, ANKHD1, CEMIP, VCL, RPS19,
HSP90AA1, ADGRL2, MCL1, RB1CC1, DTNA, DIAPH2, RAB2A, RPL38, POLR2A, H3-3B, N4BP2L2, SLC38A2, NCOA1, SOX4, SLC5A3, GLS2, SRGAP1, CD2AP, P4HA1, ANKRD28, PABPC1, PDE10A, NCOA7, ARID1B, ACTG1,
PLCB1, ZFHX3, NABP1, TMSB10, BPTF, MYOF, ANKRD17, RPLP0, CNOT2, HUWE1, OGDH, RPL7, COL5A1, RPL9, ITPR2, RAD51B, FRMD5, RPL35A, KCNMA1, RPL12, HIF1A, CDH13, DDX56, PUM1, CSNK1A1,
ERGIC1, BOD1L1, NSD3, EGR1, FLNB, JARID2, NR6A1, EIF3A, PLEKHA5, PPP1R12A, MBD5, MARCHF6, RAP1B, NPAS2, RSRP1, TMEM123, AHNAK, SAMD4A, ARHGAP17, NCOR1, MAML3, NCOR2, CRIM1, CTDSPL, DNAAF9

Gene list: Flumatinib (mesylate)_NCI-H596
Flumatinib (mesylate) perturbation in NCI-H596 cell line (Tahoe Therapeutics)
